Gene list: PLK2_knockdown_87_GSE27869
Species: Homo sapiens
Database: Harmonizome dataset GEO Signatures of Differentially Expressed Genes for Kinase Perturbations
Study: GSE27869
Link: http://www.ncbi.nlm.nih.gov/geo/query/acc.cgi?acc=GSE27869
Set type: kinase perturbation
Association: gene-kinase associations by differential expression of gene following perturbation of kinase
Measurement: gene expression by microarray

Increased expression (300):
UPK1A, ATP5MC3, RPS3, NAA10, XCL1, TMA7, TMX4, HEBP1, PSMD11, CAB39L, TSPAN17, PAK1, MRPL21, UQCRQ, DBT, RPLP2, DNAJC3, PRORP, ZRANB2, SRD5A3, LOC81691, ALG9, MBIP, NAT1, DDX43,
TMEM185B, RWDD1, LSMEM1, EEF1B2, PRPF18, MEAK7, PHIP, COA4, TM2D2, UBE2J1, ZSCAN5A, PEX5, GTF3A, RMDN3, MBD2, LMBRD1, BCORL1, TM2D3, KIN, COMMD9, ZNF418, SPICE1, VAC14, UCHL3, ABI2,
GNB5, NSA2, RNASEH1, CHST11, FRMD4A, PAFAH2, GTF2E1, NFIA, IFT46, NIPAL3, LSM2, MTCH2, ZNF304, TTC8, TPST2, ACBD5, GTF2A1, HADH, TMEM147, C18ORF21, SAP130, FRMD5, UBE2K, RUVBL1, RPS26,
PCYOX1L, MYO19, TPM1, ARMCX3, CHRND, KDM8, ERO1B, OSGEPL1, PIP4K2B, NFYC, MGAT1, RANBP1, PPFIA1, GGCT, BST1, NDUFB4, TRAPPC13, TMOD4, ULK3, ZFAND1, GNL1, SLC26A6, THOC5, UBE2D2, BTRC,
BCAS4, EEF1AKMT1, ZNF616, RER1, MALSU1, PREP, TSPAN33, PITX1-AS1, ARMCX5, CKS2, EFNA4, LRRC46, TMEM245, ALG13, NDST1, LIN7B, RARB, CLN6, OTUD6B-AS1, CDK12, SMG5, B4GALT3, MED4, ICAM1, DOK4,
PAFAH1B3, IFT56, GTF2H2, KATNAL1, SEMA4D, FOXC2, OFD1, CDV3, GYS2, SELENOW, FAM20B, TGS1, ATP6V0B, CABLES1, RPS16, SNRPD3, AGAP2, FASTKD1, ST13, UBL7-DT, IFT22, PCYT1A, SGPL1, PLA2G12A, PYCARD,
GATB, RLIM, RPP40, GIN1, RNASE3, GDF9, RAB2B, SMIM7, GNA12, PLXNA1, POLR3D, RPS27, CARF, KHDC4, CORO1A, VPS26B, MORC2, PDCD10, DNAAF2, PHF20, SFXN1, DYNC2LI1, GNAQ, RPL39, GPHRB,
SENP5, CCN1, SS18L2, MNS1, COL3A1, TRIM36, MAST3, ZNF768, SSBP4, ERCC6L2-AS1, BAIAP2L1, UBE2W, INIP, ENTPD7, HINT3, ZNF225, MID2, HYI, PRNP, FRAT1, HTRA1, ZNF697, TSR2, TIPRL, TAPT1,
CCT7, SPCS2, TBCB, EIF1B, FAM193A, OSCP1, NUTF2, LAD1, CMC2, GATC, SLC25A5, MACROH2A1, COASY, GPR107, SETMAR, PARVA, FANCF, MTFMT, NPL, PPP1R18, EMC4, FARP1, FGGY, COMMD1, DDX41,
HSF2, KLK12, ASB3, MKRN1, IGFLR1, CNFN, RUFY1, CEPT1, PRPF39, TDP2, SULT1C2, ARL4D, STRBP, MRPS23, REC8, IER3, PCBD2, RUNDC1, TRIM33, SLC35B3, MRPS15, PEX3, NOTCH2, VN1R4, PPP3CC,
ACVR1B, COX7C, NCOA1, H2BC7, LOC158402, PTBP2, TCEAL3, RAD54L, TRMT13, HDAC4, CRYBB3, UBASH3B, TXNDC11, KLHL36, MTARC1, ZKSCAN4, MAIP1, TIMM44, WAC, FAM8A1, CHRNA5, PRMT1, PDHA1, JPT1, TIMM21,
FAIM, FBL, DSCC1, MTHFD1L, AZIN2, ATG14, CUTA, GALK2, ELOVL6, FHOD1, NCOA3, SLC25A42, MINDY3, CFL2, CTDSPL2, ATP6V1D, C1orf50, PLAUR, STX1A, FLNC, ARHGEF19, CMTM4, KIF1C, FGF23, EIF4H

Decreased expression (300):
COX7B UQCR11 CIAO2A TMEM258 PARL ANXA2 NEDD8 CBL EFHD2 SLC25A13 GLOD4 RITA1 MRPL34 SAMM50 DET1 ARV1 KCTD10 HPRT1 RPL41 COPS8 GSTZ1 SEC62 ZNF26 DHX36 TIMM10B
RPL19 RAMAC PNMA1 MFN2 COPA MSANTD3 SLC25A12 OSGIN2 SLC5A6 MLYCD FBXL12 RHBDD1 CYB561 RAB8B UVRAG PSMD1 SNRPA1 METTL8 PUF60 CCPG1 PLS3 CTSC ERCC8 ACTR8 KCTD20
UTP20 CAB39 ERCC6L2 CHKA MCM2 SPCS1 ERICH1 FEM1B TUBGCP4 CHSY1 ZFHX3 EIF3D MED17 GPANK1 MTRES1 THAP7 STK25 RGS3 NTAQ1 CBX3 SIRAL1 UBE2D4 KMT5A NDUFA8 RACGAP1
ARL13B CTSL MCRIP1 MRGBP SORD IL10RB-DT XRCC6 PPP1R8 MEPCE CD63 YWHAQ NCOR1 TMEM216 RNMT GEMIN2 SCCPDH BRAP CDS2 DTWD1 ABL2 CMA1 FBXW11 PSMD3 TRAPPC2 CHERP
POLR3A KLHL6 SDHA CCNY TBP JAK2 KMT5B TIMM13 CREG1 COCH DNAJC16 POP1 ANKRD13A TAX1BP1 DNASE1L2 GIMAP4 LIMS1 SDF4 RPRD1A TPRG1L TBC1D20 TXNRD1 CCDC126 TNPO3 PNLIPRP2
HSPBAP1 JAGN1 SLC25A32 DHX40 ZC3H7B RIMKLB PTGR3 PLSCR1 AGK ANAPC10 CD99 RXYLT1 SPINK2 HAGH POLR3C FBXO10 ABHD14A FXN TTC31 RPL10A AKT2 PCBP1 GLRB PCIF1 CRADD
SPCS3 ITGB1BP1 PHKA1 PPM1A UTP11 CHCHD7 LIFR IGF1R ZXDB CMTM5 TRMO CFAP20 GSTM3 INTS7 FKBP1A DGCR2 YAP1 SCO2 YJU2B OSER1 RAB6B SMARCAD1 SLC25A18 PCCB IKBKG
SUMO1 ARHGAP31 FBXL2 TEX2 BNIP3 RUFY2 MORC4 SGSH TNFSF4 ANAPC13 PSMA2 ZNF80 ZNF641 ELAVL3 CSNK1E NDFIP2 PHF5A ABCB6 STX4 STAT5B FAM107A VPS29 LUM UBE4A VPS13C
FN3KRP LEMD2 TACC1 SSR1 PTPRD ANKRD55 PPP2R5B SRGN ATP2A2 ZNF783 NARF ZEB1-AS1 ANXA3 AKR1C3 YIPF3 DEFA4 ZBTB34 PIP4P2 ERI3 SAP30BP BCAS2 ZNF300 ENDOD1 DHRS13 ESAM
NREP NOTCH1 PPP2R5C AOPEP ZNF512 RASD2 HMGA2 DDX23 PPP1R35 SPR SREK1 LOC257152 PSMF1 USP48 PSPC1 QKI TBC1D5 MTRR ZNF71 CDKN1A DNHD1 RPS14 DLL3 PFKFB1 DAD1
PYGL POU2F3 GTF2E2 FAM120C MICU2 DDX21 TUFT1 NAE1 MAD2L1 RABGAP1 TWNK GCDH YPEL5 CMTM3 PCK2 NIPSNAP2 S100A16 CPSF4 IKBKE FAM135A NFE2L2 BFAR DBN1 CZIB ALDH9A1
ABCF1 LMO2 HBA1 DDX31 UBTF MOSPD3 DES PELO FBXL14 FAABTP FCRL4 DYNLT1 GATD3 BATF3 PATJ COMMD5 PTGR1 STARD4 PLK2 SPINK7 NUDC SDC4 VCF2 IRF2BPL BAALC
